Gene list: Anastrozole_LS 180
Species: Homo sapiens
Database: Harmonizome dataset Tahoe Therapeutics Tahoe 100M Perturbation Atlas
Description: Anastrozole perturbation in LS 180 cell line (Tahoe Therapeutics)
Set type: drug perturbation
Association: gene-drug perturbation associations by differential expression of gene following drug perturbation
Measurement: gene expression by RNA-seq

Increased expression (100):
HSP90B1, HSP90AA1, RPS12, RPS8, MYH9, RPS6, RPS2, EXT1, DSPP, CALR, RPL37A, ACTG1, FTL, HSP90AB1, KRT18, RPS3, RPL3, PPP1R15A, HSPA8, SRRM2, FAT1, EGFR, RPS19, LMO7, SLC38A2,
EIF1, SPTAN1, ASPH, RPS17, HSPD1, RPL23, CEACAM5, TMSB4X, RPS27A, EEF1G, RPL9, TPT1, B2M, PLEC, MT2A, RPL7A, PDIA3, TPM4, CALM1, VEGFA, MYL6, DNAJA1, SPTBN1, PTMA, KTN1,
RPL35A, TPM3, KRT8, PKM, RPL31, RPL26, HNRNPA2B1, HYOU1, SYNE2, GOLGB1, BRD2, EZR, NUCB2, RPS27, TPI1, AREG, P4HB, ERRFI1, CRIM1, RPL36, SET, UNC13B, MUC13, LOC102724023, MYH14,
SQSTM1, DNAJC5, DNAJC3, NUMA1, HNRNPA1, NAB1, MYO5B, HIVEP2, COX4I1, H1-4, WNK1, RPL35, RPS29, ATP2B1, ENO2, RPS18, PNN, RPLP2, PDIA6, SMC1A, EEF1A1, RPS10, SVIL, ZSWIM6, BNIP3

Decreased expression (100):
GAPDH, ANXA2, NPSR1, SLC7A11, HSPA5, GPHN, CEMIP, MDM2, RNF43, NALF1, PRSS3, TNS4, ANTXR2, NFIA, SCD, MED13L, NCOR1, TNFRSF10B, FAM13A, ZFAND3, NDRG1, PPP2R2A, RBPJ, RBM39, BIRC6,
MON2, OGA, EPCAM, NF1, TRIM2, GSK3B, PTPRR, ZNF292, KDM7A, PTBP3, PAN3, HSD17B12, ESYT2, KDM3A, MBD5, P4HA1, ETNK1, ARHGAP32, FBXW7, APBB2, FLNB, ITGA6, PPARG, H1-0, WDR45B,
MUC6, ITFG1, SETD5, RAB1A, FERMT1, CD46, AP3B1, CADPS, GRIN2B, DLG1, BCKDHB, DERA, IARS1, PUM2, ZMYM2, RNF145, SREBF2, GDF15, TAF1D, EXOC1, FTH1, GPCPD1, AGAP1, SLCO1B3, TBL1XR1,
ANKRD17, USP34, TGFBR2, PNISR, RAB3GAP1, RHPN2, ARHGAP5, SBF2, GOLGA4, ARID2, COG5, PIGR, SHROOM3, TBC1D22A, PRAG1, GREB1L, GCC2, USP3, CDC42BPA, METTL15, STRN3, TNKS, UBE2H, LCORL, ITPR2
